Set: GPR34
Species: Homo sapiens
Database: Harmonizome dataset LINCS L1000 CMAP CRISPR Knockout Consensus Signatures
Description: G protein-coupled receptor 34 (NCBI Entrez Gene Database, 2857)
Link: https://ncbi.nlm.nih.gov/gene/2857
Set type: gene perturbation
Association: gene-gene associations by differential expression of gene A following perturbation of gene B
Measurement: gene expression by L1000 assay

Increased expression (249):
HSPB1, BMP4, S100A8, DSP, KRT7, CD9, EMP1, CYTH1, TACSTD2, KRT17, PERP, LTF, KRT15, ASS1, DKK1, PLCB1, S100A9, RPS4Y1, SSX1, POSTN, MMP7, APOBEC3B, VSIG4, ABCA1, KRT5,
YBX3, CD163, FKBP11, IRS2, NEDD9, CD14, TRIM29, TLK2, CHAC1, TUBB2A, KRT14, G6PD, PMP22, IKBKE, KLF9, TNFSF10, PLK2, TNFRSF12A, S100A10, FAM50A, TGM2, JAG1, GSTM2, ALOX5AP, L1CAM,
CTSH, S100A2, MKNK1, KRT13, HACD1, SYNE3, TMEM158, CALML5, CST7, F13A1, SLPI, CNTN1, CCNA2, AQP3, HSPA1A, PPL, GNAS, S100A11, ODC1, MEIS2, LYST, TPST2, SERPINB5, USP47, STXBP2,
MLPH, RDX, TMEM45A, JUNB, STAB1, MAGEA12, MEST, MAGEA3, KRT6A, COLEC12, LAMB3, COCH, PKP1, GPRC5A, MPPED2, ITGB2, GPX3, TFAP2C, MOSPD1, VEGFA, CARMIL1, C1QA, CSF1R, ID3, EGR3,
LCK, LIMCH1, CYP1B1, SFN, TESC, TRAF3IP2, TAGLN2, PLXNA1, RELB, RRM2, FOLR1, NR4A2, SIK1, SORBS2, MAN1C1, ATP6V0E2, COL7A1, COL6A3, MED1, GPATCH8, HBEGF, RXRA, CLDN7, ZNF185, SRD5A1,
SERPINB8, BLVRB, LYPD3, ABLIM1, ACACA, INHBA, PLAUR, CX3CR1, ABCF1, COL9A2, CD55, SCGB1A1, FXYD5, MET, CTSB, CSRP2, JARID2, INHBB, LRP4, TNIK, PTGES, FGF9, DNAJB2, SLC2A1, PDLIM1,
ACSL1, GSPT1, UBE3C, KDM5A, ANXA1, TLN1, PDE4D, ZFP36, AK1, NCOR2, SCD5, SPRR1B, VAMP8, GCLC, PITX1, BCAS3, S100A7, ELP1, KCTD5, CCL4, PDE8B, CLDN4, TENM1, IL27RA, ASNS,
TLR4, CMAHP, MICAL2, IL32, PYCR1, SCN3A, EIF2AK2, RPS6KB1, TNC, COPS7A, DST, APMAP, ACSS3, GABRE, F12, TTN, DCT, IGFBP1, KRT16, CHST11, DUSP14, INPPL1, FOSB, SLC12A8, OLFML2A,
MXRA5, MED13, IL1RN, ACTN1, FLNA, GGA1, AKAP9, PRDX1, BCL3, ARL4A, COL4A5, SCEL, NR3C1, ERBIN, DUSP10, CDC42SE1, DNASE2, TGFB1I1, TRIM16, PPFIA1, IFITM3, IL10RA, CHST2, MYH9, HSPB8,
CHP1, GABRP, GSTM1, ALDH3A2, ALAS2, PON3, CST1, TLE1, TRIM37, UFC1, CYP1A1, CHD7, GOLGB1, ADAM10, MIR22HG, RHOF, DROSHA, EFNA1, CDK12, CCNA1, WNK1, PALMD, ADARB1, EGFL6

Decreased expression (250):
SSBP2 NPY1R MAP7 CA2 GSTM3 CCL15 ADO PTPRN2 TNFAIP6 FGFR3 CEACAM5 PRKAR2B CXCL14 TMT1A HERC5 PEG3 SERPINE2 SPAG16 CEACAM6 AKR1C3 RAPGEF5 ADIRF IGFBP5 DNAJC12 TSPYL5
ANK2 CPB1 AGTR1 DNAJA3 RGS5 COMP MYCN G0S2 ISYNA1 SSPN CPE C7 ARID4A UGT2B28 CYFIP2 RSAD2 RAP1GAP2 PROM1 TBL1XR1 SPINK1 ZBTB16 HEPH HERPUD1 SLC4A4 DCK
ADD3 RUFY3 TSPAN13 PTPRD PBLD COLEC11 RET STEAP1 ASRGL1 LEFTY1 GCA GAS1 PLLP TCL1A IDO1 IRX5 OLFM1 PCDH9 LPAR1 IFI6 DTX4 CRIP1 BTK CXCL11 KCNE4
SKAP2 SORL1 EAF2 ACE2 CHN2 CLCA1 STMN2 GATM HOXC6 NLGN4X PTK2 MX1 COL2A1 PCLO CXCL12 ITGA4 ATP10B PLEKHF2 DAXX COL14A1 PDGFRA TOX3 SPON1 THAP9-AS1 F3
ENPP1 ATP6V1D SLC44A4 SERPINI1 RAP1GDS1 AGR2 KIAA0513 GPA33 SCRG1 MAT2A ACAT2 VPS35 RLIG1 BCAS1 PRR5L RNASE6 PRRG1 KLHL23 WT1 IFI44L ACSM3 LRP2 CASP2 ASH2L CDKN1B
ASCL1 PDHX RBM34 GRAMD1C TXNDC9 LYZ DDX60 NTRK2 GUCY1B1 SLC12A2 GUCY1A1 JPT1 SELL ADH1C ADH5 IFIT1 REEP1 ACAA2 PCK1 BHLHE41 DNASE1L3 PIP5K1B NRIP3 AKR7A3 PEX3
NOVA1 UCHL1 ITGAE KRCC1 HADHA AKAP7 NEFH RNF128 LSM5 NTS SELENOP SLC26A2 NSG1 LAMP5 BLNK CDC42EP3 MARCKS ADAM28 SLC3A1 CFH PELI2 OAS3 CTSK BDH2 FABP5
RGL1 BCL11A MME VPS28 SPARC BANK1 EEF1A2 PRSS3 CBX3 TTC39A ACVR1 NT5E LDHB TRAF5 FABP1 ALCAM SCNN1B PRKACB FUT8 CXCL9 CST3 TFDP1 ZNF652 TCF21 IFI44
ETNK1 ANKRD46 NDN NPTX2 PDE1A COMMD8 CHGB GSTP1 NME7 SPRED2 CRYZ EGLN3 KCNK3 KIFAP3 CMAS TPD52 SQOR RPA3 ITM2A BEX4 TMEM47 TAP1 B4GALT6 CCNG1 OAS1
NRN1 PSD3 BCAT2 EIF1B ACKR3 TRIM22 LY6E FLRT3 FKBP1B MYBL1 NEBL LGALS4 GCH1 FRZB ZBTB18 SPATA7 ISG15 PLPBP NR3C2 MT1E LDLRAD4 PKP2 TGFBR3 AP3S1 CTSS
